Organism: Homo sapiens
Source: Enrichr library L1000 Kinase and GPCR Perturbations
Set type: genes differentially expressed after knockdown, knockout, mutation or overexpression of the named gene
Resource: https://clue.io/

Up-regulated or higher (300):
B3GNT4, KRT19P2, PRDM16, RBMX2, RPL37, IRF4, ZZEF1, TNIP3, HESX1, KCNC4, EDA, CYP2B6, LMTK2, SCAND2P, ANK1, LINC01711, RAX, SLC5A4, CCR7, RPL18, OR7A17, ACTG1, RBP3, COL19A1, PPP1R3A,
TRDN, CHAT, TP63, IRS4, GFM1, DISC1, TBC1D30, RHD, RPLP1, CENPC, RPL19, RPS14, LMAN2, GDF5, PHF20L1, NACA, SP3P, TUB, VWA7, ADCY1, VAV3, ULK4, LRRC3, LHX5, POLRMT,
POU3F1, LINC01587, PHF2, GP6, DLX6, GYPA, WDR59, RPS15, SSTR5, RPS6, NOP14-AS1, MYO5A, FBXO22, DHODH, GPR173, TLE4, CLCN5, RPS18, HBQ1, EEF1A1, PIK3R4, TAS2R7, NKX2-5, CHRNB3, RPLP0,
RPL13A, RPL6, RPL17, LOC100506571, RPL30, RPL7A, TMPRSS11D, TRPM8, LOC79999, TRIM33, MTOR, GPLD1, SERPINB13, ZNF358, ERP44, AURKC, ENTPD7, PYGO1, MTNR1A, ELSPBP1, GJA9, CNTNAP3B, RPL27, CD101, ABCB11,
NSUN7, C14orf93, RUNX2, OR6A2, LETM1, HNRNPM, RPS3A, NUP160, LPAL2, RARS2, HLA-DRB4, ZNF202, ANKRD34C, KCNK7, UIMC1, PRX, TPT1, MOGAT2, GAPDHS, AUNIP, CRYGC, RGS12, ERAP2, IL10, GUCY1A2,
RPL26L1, EXTL1, PIWIL2, MED14, CNOT9, KRT33A, KRT32, SLIT1, RPS20, FCAR, AQP6, PAX4, CHMP6, APBA1, RPL41, KANK1, RPL21, SH2D3C, NDOR1, MTMR8, CACNA1B, ZCCHC4, CEP250, SHOX, PDE7B,
ESRRB, RALGPS1, RPS2, CREBBP, ADGRV1, RANBP17, KCNA4, LCAT, MOS, B3GALT5, RPL5, PCDHA10, RHAG, VPS13B, KRTAP5-9, GPR45, SCAPER, ZNF276, CCDC134, MTF2, RPA4, TAAR5, PCSK7, NEUROD4, CDKN2D,
HES1, ETV3, IDUA, LENEP, NEU2, TPSG1, RPL34, NLRX1, RPS10, PADI4, GP9, EEF1AKMT2, CDC14B, GPR25, LOC100507009, RPS16, HTR1F, RPS27, SEMA7A, CHRNB2, QPCTL, RPS12, MARS1, VWA8, RPL23A,
HPS4, VRK2, TMEM121, FGR, NCOR1, TTTY2, C2CD2L, FZD7, STX11, NBR2, MFSD11, DRD3, FOXRED2, MTNR1B, PLEKHG6, BUB1B, FAM204A, CDK13, NUP188, NUP50, SELL, SIRPB1, TP53AIP1, TMSB4Y, ZP2,
FAM66D, IL17A, FAM224A, ADRB1, ZNF778, PCDHGA9, KCNC2, CRHR1, ROBO4, CINP, KLHL20, IRGC, WNT2B, TEX28, FGF23, LINC02249, ADH7, DCAF4, NOL10, LOC100288594, RPS4X, CNTN2, F2RL3, PITX3, RPL9,
DEFB126, ATP8A2, RIF1, RPS13, GCGR, ST3GAL2, PHLPP2, RPS27A, KIAA1654, FRMD8, RPL4, RPL24, CYP3A43, ABL2, LRP3, SCN10A, KLHL35, B4GALNT1, RNF8, GON4L, PTPRS, BCL2L10, PRKCG, FETUB, S100G,
EEF1G, EIF3F, C14ORF56, GJC2, NPAP1, SSX5, PHF24, CPEB3, RPS24, PLA2G4A, KCNC3, KCNK13, P2RY1, RPS15A, MAP2K5, FOXL1, FLJ11710, RABGGTA, FLJ20712, KLK14, GPATCH8, CDX4, SMG6, PDZD7, GPX5

Down-regulated or lower (300):
ABCC9, ABCD2, ACSBG1, ADGB, ADGRB3, ADGRE5, ADGRL1, AGBL2, AKAP5, ANKMY1, APOBEC3G, ARFIP1, ARHGAP1, ARHGAP28, ARHGEF18, ASF1B, AVPR2, B4GALT6, BCAT2, BRCC3, BRD7P3, BTK, BTN2A3P, C13ORF41, C22orf46P,
C3, C3AR1, C3orf18, C6orf47, CACNG4, CANT1, CCDC102B, CCDC177, CCHCR1, CCL27, CCR6, CCZ1, CDADC1, CDC25C, CDH20, CDKL3, CEBPB, CEP97, CFAP410, CFAP43, CFAP46, CIITA, CMKLR1, COL4A1, COL8A1,
COLQ, COPA, COQ4, CRCP, CRYGA, CTDSPL, CXCR6, CYP19A1, DBP, DCAF7, DCAKD, DDAH1, DDR1-DT, DELEC1, DENND1B, DHRS7, DLGAP1, DNAH7, DNAI2, DNAJC28, DNM2, DNPEP, DZIP3, EFCAB6, EFEMP2,
EIF4G3, ELAC1, ELK1, ERC2-IT1, ETV7, EXOC7, EYA3, FAM182B, FBXL8, FBXO24, FKBP4, FLT3LG, FOXE3, FTSJ3, GABARAPL3, GADD45A, GBX2, GET3, GK2, GOSR2, GPR107, GPR137, GPR20, GRIK1, GRIK4,
GRIK5, H2BC11, HACD3, HACL2, HEMK1, HFE, HIPK3, HNRNPUL2, HTR1D, HYDIN, IFT140, IFT22, IFT38, IGF2R, IL1RAPL1, IL37, ILRUN, IMPG2, IQCK, JAK3, KATNB1, KCNAB3, KCND1, KCNJ5, KCNV2,
KLRC4, KMT5A, KRT18, KRT8, KTN1, LAIR2, LARP4B, LBX1, LCT, LHX1, LIMD1, LOC100506162, LOC100507284, LOC57399, LOXL2, LPAR4, LPL, LRP1, MAP1A, MAP3K14, MAPKAPK5-AS1, METTL25B, METTL2B, MGAT3, MLXIP,
MMP24, MOB1A, MRPL13, MTA2, MTCH1, MTNAP1, MTSS2, MYCNOS, MYF5, NAT9, NDST3, NDUFAF5, NEK2, NF1, NF2, NFATC2IP, NFKBIB, NIPAL3, NMT1, NPTX2, NRF1, NSDHL, NUDT6, OCM2, OGG1,
OLAH, OR2H2, OR7C1, ORAI3, OSBPL10, OTUD7B, P2RX3, PAX8, PBXIP1, PCCA, PCYT1A, PEG10, PEX19, PHLDB1, PHTF2, PIK3IP1, PIN1P1, PKNOX1, PLEKHG3, POFUT2, POLD4, POLR1F, POLR2J4, PPARA, PPP1R11,
PRKCA, PRKD1, PRKN, PRMT2, PTH1R, PTPN11, PTPN21, PTPN6, QTGAL, R3HCC1, RAB2A, RAB3IL1, RAB5A, RAD51AP1, RAD51B, RAD51D, RAPSN, RBBP9, RCAN3, RECQL5, RFTN1, RGCC, RND3, RNF14, RRAS,
RUVBL1, RXRB, SACK1E, SAP30, SARS1, SCGB1D2, SCN4A, SDC1, SEL1L, SEMA3D, SGCB, SH3PXD2A, SIGLEC8, SLC2A11, SLC38A1, SLC39A9, SLC7A5, SLITRK2, SNX29P2, SPACA9, SPAG8, SPATA1, SPATA31C2, SPIN2A, SPTLC2,
SYDE1, SYPL1, TAB1, TACR3, TADA2A, TADA3, TAF1, TAPBP, TBC1D10B, TBC1D5, TCN2, TDRKH, TEDAR, TEX13A, TEX14, TGFB1, THRA, TIMP1, TK1, TMCO6, TMEM238L, TNKS, TPGS2, TRGV5, TSPAN2,
TSR3, TTLL3, TUBG2, TWF1, TXNDC15, TYMS, UBQLN3, ULBP1, UTRN, VAC14, VPS52, WDR55, XPC, XPNPEP1, XYLB, YIF1B, ZC3H7B, ZIC4, ZKSCAN8, ZNF155, ZNF324B, ZNF343, ZNF391, ZNF460, ZNF484

Gene set: CD97 knockdown 96h HCC515
